Gene set: CPC008 MCF7 24H-ncgc00182388-01-10.0
Species: Homo sapiens
Database: Enrichr library LINCS L1000 Chem Pert
Set type: genes differentially expressed after treatment with a drug or compound
Resource: https://clue.io/

Up-regulated or higher (88):
- ADRA1A (adrenoceptor alpha 1A)
- NUS1P3 (NUS1 pseudogene 3)
- PATJ (PATJ crumbs cell polarity complex component)
- CREB1 (cAMP responsive element binding protein 1)
- HAVCR1 (hepatitis A virus cellular receptor 1)
- HNRNPA3 (heterogeneous nuclear ribonucleoprotein A3)
- TCP11L1 (t-complex 11 like 1)
- LYRM1 (LYR motif containing 1)
- LOXL1 (lysyl oxidase like 1)
- RENBP (renin binding protein)
- ABAT (4-aminobutyrate aminotransferase)
- LIMK1 (LIM domain kinase 1)
- ITIH4 (inter-alpha-trypsin inhibitor heavy chain 4)
- CYP3A43 (cytochrome P450 family 3 subfamily A member 43)
- TDRD3 (tudor domain containing 3)
- DMAC2L (distal membrane arm assembly component 2 like)
- CD81 (CD81 molecule)
- ASB4 (ankyrin repeat and SOCS box containing 4)
- NPTN (neuroplastin)
- USP14 (ubiquitin specific peptidase 14)
- PRPF18 (pre-mRNA processing factor 18)
- BNC2 (basonuclin zinc finger protein 2)
- KRT6A (keratin 6A)
- AKR1A1 (aldo-keto reductase family 1 member A1)
- CRBN (cereblon)
- PTPRJ (protein tyrosine phosphatase receptor type J)
- TAFAZZIN (tafazzin, phospholipid-lysophospholipid transacylase)
- NFX1 (nuclear transcription factor, X-box binding 1)
- ANKRD12 (ankyrin repeat domain 12)
- APEH (acylaminoacyl-peptide hydrolase)
- SNHG20 (small nucleolar RNA host gene 20)
- MVB12B (multivesicular body subunit 12B)
- AASS (aminoadipate-semialdehyde synthase)
- ADAM23 (ADAM metallopeptidase domain 23)
- CDC42EP4 (CDC42 effector protein 4)
- ABCA1 (ATP binding cassette subfamily A member 1)
- MISP (mitotic spindle positioning)
- LMO4 (LIM domain only 4)
- MAPKAPK2 (MAPK activated protein kinase 2)
- TM2D3 (TM2 domain containing 3)
- PROS1 (protein S)
- BRAP (BRCA1 associated protein)
- SOX4 (SRY-box transcription factor 4)
- TBC1D1 (TBC1 domain family member 1)
- CD40 (CD40 molecule)
- WFDC8 (WAP four-disulfide core domain 8)
- METTL4 (methyltransferase 4, N6-adenosine)
- NCK1 (NCK adaptor protein 1)
- ERGIC3 (ERGIC and golgi 3)
- CDHR1 (cadherin related family member 1)
- NALF1 (NALCN channel auxiliary factor 1)
- CPD (carboxypeptidase D)
- PTGES (prostaglandin E synthase)
- MBNL2 (muscleblind like splicing regulator 2)
- LILRB3 (leukocyte immunoglobulin like receptor B3)
- CAMSAP2 (calmodulin regulated spectrin associated protein family member 2)
- TANK (TRAF family member associated NFKB activator)
- BRD3OS (BRD3 opposite strand)
- EP300 (EP300 lysine acetyltransferase)
- FTSJ1 (FtsJ RNA 2'-O-methyltransferase 1)
- RECK (reversion inducing cysteine rich protein with kazal motifs)
- KCNJ12 (potassium inwardly rectifying channel subfamily J member 12)
- ZNF148 (zinc finger protein 148)
- TMEM258 (transmembrane protein 258)
- CASKIN2 (CASK interacting protein 2)
- COL4A3 (collagen type IV alpha 3 chain)
- AKIRIN2-AS1
- ITGA2B (integrin subunit alpha 2b)
- PCMT1 (protein-L-isoaspartate (D-aspartate) O-methyltransferase)
- KRT19P2 (keratin 19 pseudogene 2)
- KRT4 (keratin 4)
- NUP42 (nucleoporin 42)
- SMC1A (structural maintenance of chromosomes 1A)
- DTL (denticleless E3 ubiquitin protein ligase adapter)
- RPAP1 (RNA polymerase II associated protein 1)
- SH3BP5 (SH3 domain binding protein 5)
- INPP5D (inositol polyphosphate-5-phosphatase D)
- SYNGR3 (synaptogyrin 3)
- PLCE1 (phospholipase C epsilon 1)
- ALDOB (aldolase, fructose-bisphosphate B)
- PTK2B (protein tyrosine kinase 2 beta)
- LAMB3 (laminin subunit beta 3)
- CLN3 (CLN3 lysosomal/endosomal transmembrane protein, battenin)
- IFT20 (intraflagellar transport 20)
- DTNA (dystrobrevin alpha)
- KDM4A (lysine demethylase 4A)
- BDKRB2 (bradykinin receptor B2)
- KCND3 (potassium voltage-gated channel subfamily D member 3)

Down-regulated or lower (96):
- ALDH6A1 (aldehyde dehydrogenase 6 family member A1)
- GDNF (glial cell derived neurotrophic factor)
- NOP16 (NOP16 nucleolar protein)
- ZNHIT3 (zinc finger HIT-type containing 3)
- WIPI1 (WD repeat domain, phosphoinositide interacting 1)
- CDC27 (cell division cycle 27)
- UFM1 (ubiquitin fold modifier 1)
- AASDHPPT (aminoadipate-semialdehyde dehydrogenase-phosphopantetheinyl transferase)
- DDX19A (DEAD-box helicase 19A)
- PIN1 (peptidylprolyl cis/trans isomerase, NIMA-interacting 1)
- NRSN2 (neurensin 2)
- KIFBP (kinesin family binding protein)
- ASMT (acetylserotonin O-methyltransferase)
- ZPBP (zona pellucida binding protein)
- WDR83OS (WD repeat domain 83 opposite strand)
- WIPF2 (WAS/WASL interacting protein family member 2)
- HAUS7 (HAUS augmin like complex subunit 7)
- ATP9A (ATPase phospholipid transporting 9A)
- DEGS1 (delta 4-desaturase, sphingolipid 1)
- NOP14-AS1 (NOP14 antisense RNA 1)
- H1-6 (H1.6 linker histone, cluster member)
- CASP2 (caspase 2)
- ALAD (aminolevulinate dehydratase)
- CAPN9 (calpain 9)
- NAV2 (neuron navigator 2)
- IL1R1 (interleukin 1 receptor type 1)
- ZNF787 (zinc finger protein 787)
- CCZ1 (CCZ1 vacuolar protein trafficking and biogenesis associated)
- GATA3 (GATA binding protein 3)
- ABCC3 (ATP binding cassette subfamily C member 3)
- CEACAM1 (CEA cell adhesion molecule 1)
- EBP (EBP cholestenol delta-isomerase)
- FRMPD1 (FERM and PDZ domain containing 1)
- ZSCAN16 (zinc finger and SCAN domain containing 16)
- PLXND1 (plexin D1)
- BCAT1 (branched chain amino acid transaminase 1)
- ASGR2 (asialoglycoprotein receptor 2)
- ASB4 (ankyrin repeat and SOCS box containing 4)
- COG7 (component of oligomeric golgi complex 7)
- BTC (betacellulin)
- AGPAT1 (1-acylglycerol-3-phosphate O-acyltransferase 1)
- CCT8L2 (chaperonin containing TCP1 subunit 8 like 2)
- CREBZF (CREB/ATF bZIP transcription factor)
- EEF1D (eukaryotic translation elongation factor 1 delta)
- CD4 (CD4 molecule)
- ZNHIT2 (zinc finger HIT-type containing 2)
- NUBP2 (NUBP iron-sulfur cluster assembly factor 2, cytosolic)
- DNAJA2 (DnaJ heat shock protein family (Hsp40) member A2)
- FOS (Fos proto-oncogene, AP-1 transcription factor subunit)
- BCL7A (BAF chromatin remodeling complex subunit BCL7A)
- DAAM2 (dishevelled associated activator of morphogenesis 2)
- MTCL1 (microtubule crosslinking factor 1)
- ANXA7 (annexin A7)
- FUBP1 (far upstream element binding protein 1)
- ZNF274 (zinc finger protein 274)
- BCLAF1 (BCL2 associated transcription factor 1)
- BLOC1S1 (biogenesis of lysosomal organelles complex 1 subunit 1)
- CCL18 (C-C motif chemokine ligand 18)
- GBX1 (gastrulation brain homeobox 1)
- TMT1A (thiol methyltransferase 1A)
- CD7 (CD7 molecule)
- CASP10 (caspase 10)
- ESR1 (estrogen receptor 1)
- TIMELESS (timeless circadian regulator)
- ZNF79 (zinc finger protein 79)
- DPY19L1 (dpy-19 like C-mannosyltransferase 1)
- LBR (lamin B receptor)
- CPNE3 (copine 3)
- AHCYL2 (adenosylhomocysteinase like 2)
- RIPOR1 (RHO family interacting cell polarization regulator 1)
- AMPH (amphiphysin)
- NET1 (neuroepithelial cell transforming 1)
- CMPK1 (cytidine/uridine monophosphate kinase 1)
- HADHB (hydroxyacyl-CoA dehydrogenase trifunctional multienzyme complex subunit beta)
- AANAT (aralkylamine N-acetyltransferase)
- PTMA (prothymosin alpha)
- ZNHIT6 (zinc finger HIT-type containing 6)
- CRB1 (crumbs cell polarity complex component 1)
- DENND3 (DENN domain containing 3)
- GAPDH (glyceraldehyde-3-phosphate dehydrogenase)
- AUP1 (AUP1 lipid droplet regulating VLDL assembly factor)
- SATB1 (SATB homeobox 1)
- HESX1 (HESX homeobox 1)
- BLMH (bleomycin hydrolase)
- CTNNA1 (catenin alpha 1)
- GYPA (glycophorin A (MNS blood group))
- ZSCAN12 (zinc finger and SCAN domain containing 12)
- GAP43 (growth associated protein 43)
- CLSTN1 (calsyntenin 1)
- ATXN7L1 (ataxin 7 like 1)
- CAPZB (capping actin protein of muscle Z-line subunit beta)
- ETF1 (eukaryotic translation termination factor 1)
- BABAM2 (BRISC and BRCA1 A complex member 2)
- NOTCH1 (notch receptor 1)
- ZNF783 (zinc finger protein 783)
- ASAP3 (ArfGAP with SH3 domain, ankyrin repeat and PH domain 3)
